Silenced gene: WDR91
Species: Homo sapiens
Database: CM4AI KOLF21J CRISPRi Gene Perturbation Atlas, Harmonizome

Up-regulated genes (253):
A3GALT2, ADAD2, ADAMTS4, ADGRG3, ADORA3, ALDH3A1, ALKBH6, AMIGO3, APBB1IP, APOF, APOL6, ARPP19, ASDURF, ATP1A4, AVP, BDKRB1, BTBD10, BTN1A1, C15orf62, C2CD4B, C4BPB, C9orf43, CA5A, CABCOCO1, CACNG2,
CAMK2N2, CARD6, CASP4, CATSPER3, CATSPERZ, CCDC116, CCDC198, CCR6, CD1C, CD5, CDH5, CDHR5, CEP104, CFAP65, CFB, CGB7, CHRDL2, CIMAP1B, CIMAP1C, CIMIP2B, CLDN2, CLEC19A, CLEC2B, CLEC6A, COPS3,
COX15, CPT1C, CREB3L3, CRTAM, CRYGN, CSAG1, CXCR6, CYP4Z1, CYTH4, DCAF12L1, DDA1, DEFB124, DESI2, DNAJC5B, DOK2, DUSP26, DYNLL1, DYNLT2, DYRK2, EEA1, EIF4E1B, ELAC2, ELOVL3, ENPP6, ERICH4,
FAM177B, FBXL16, FCHO1, FGF10, FNDC8, FOXL1, FRMD7, FTL, FUT3, FUT6, GAL3ST2, GAP43, GCKR, GCM1, GFRAL, GJA9, GLIPR1, GPR143, GPR4, GPR55, GRIN3A, GYG2, H1-6, H2BK1, H2BW1,
H4C4, HAT1, HEXD, HNRNPA2B1, HNRNPA3, HSPB9, HUS1B, IL27, IL36R, IL40, IL7R, IMPG2, IP6K1, IRF8, ITGAE, ITGBL1, KCNA1, KHDC3L, KLHL6, KLK11, KRT39, LBX2, LHX5, LOC112694756, LOC122455340,
LOC122526780, LRIT3, LRRC3, LRRC8B, LRRN4CL, LY6S, MAB21L2, MAG, MAGEA12, MBD3L3, MED17, MEIG1, MILR1, MINAR2, MRPS21, MYF5, MYF6, MYL2, MYO3A, NEK11, NEK8, NHSL3, NKAPL, NLRP4, NPPB,
NR2F2, NR3C1, NRN1, NT5DC3, NXPE1, NXPE4, OR14A2, OR2AG1, OR2B11, OR2K2, OR2L3, OR3A3, OR52H1, ORAI2, PARD6G, PARP2, PASD1, PCCB, PCDHA5, PCDHGB4, PDE4D, PDYN, PGLYRP2, PLA2G4F, POU2AF1,
PPWD1, PRB4, PRIMPOL, PRKACB, PRR20G, PSG7, PTCRA, PTGS2, PTH, PTPN20, PTPRH, PTTG2, RABEP1, RAD51AP2, RANBP3L, RARS1, RNASE13, RNASE6, RNF17, RNF222, ROCK2, ROM1, RS1, RXRA, S100A14,
SASH3, SCRT2, SFTA2, SHB, SIAH3, SIRAL1, SIX2, SLC22A13, SLC35G5, SLC38A3, SMKR1, SMPX, SNX32, SP100, SP6, SPATA3, SPEM2, SPI1, SSB, STAP1, SYTL2, TAS2R5, TBC1D28, TCAF2, TCEA3,
TCF23, TCFL5, TEKT2, THEMIS, THPO, TMEM225, TMEM235, TMPPE, TMPRSS11A, TP63, TRIM15, TRPM8, TSR2, TSSK3, TTC36, TTC6, UBE2G1, UGGT2, UTS2, WDR38, ZG16, ZMYND10, ZNF430, ZNF503, ZNF568,
ZNF575, ZNF598, ZNF705A
